Set: clemizole-7371
Species: Homo sapiens
Database: Harmonizome dataset CMAP Signatures of Differentially Expressed Genes for Small Molecules
Set type: small molecule perturbation
Association: gene-small molecule associations by differential expression of gene following small molecule perturbation
Measurement: gene expression by microarray

Increased expression (100):
- SRPX2 (sushi repeat containing protein X-linked 2)
- MMP14 (matrix metallopeptidase 14)
- ZNF155 (zinc finger protein 155)
- PEX3 (peroxisomal biogenesis factor 3)
- EMID1 (EMI domain containing 1)
- IRAK3 (interleukin 1 receptor associated kinase 3)
- DOK4 (docking protein 4)
- CASS4 (Cas scaffold protein family member 4)
- ZFP36L1 (ZFP36 like 1 zinc finger CCCH-type)
- DNPEP (aspartyl aminopeptidase)
- SMPDL3B (sphingomyelin phosphodiesterase acid like 3B)
- KRT20 (keratin 20)
- PILRA (paired immunoglobin like type 2 receptor alpha)
- ATP10A (ATPase phospholipid transporting 10A (putative))
- ZNF471 (zinc finger protein 471)
- SHBG (sex hormone binding globulin)
- PCYT1B (phosphate cytidylyltransferase 1B, choline)
- SAMD4B (sterile alpha motif domain containing 4B)
- ENOX2 (ecto-NOX disulfide-thiol exchanger 2)
- PPIL2 (peptidylprolyl isomerase like 2)
- MYO1F (myosin IF)
- GPR161 (G protein-coupled receptor 161)
- RARRES2 (retinoic acid receptor responder 2)
- EFNB1 (ephrin B1)
- TBXA2R (thromboxane A2 receptor)
- HIP1 (huntingtin interacting protein 1)
- IL5RA (interleukin 5 receptor subunit alpha)
- SLC16A6 (solute carrier family 16 member 6)
- FXYD2 (FXYD domain containing ion transport regulator 2)
- S1PR1 (sphingosine-1-phosphate receptor 1)
- POU6F1 (POU class 6 homeobox 1)
- CPA2 (carboxypeptidase A2)
- CNNM1 (cyclin and CBS domain divalent metal cation transport mediator 1)
- NPAP1 (nuclear pore associated protein 1)
- TAF1 (TATA-box binding protein associated factor 1)
- LAT2 (linker for activation of T cells family member 2)
- PEX6 (peroxisomal biogenesis factor 6)
- IFNA2 (interferon alpha 2)
- STEAP4 (STEAP4 metalloreductase)
- CELA2A (chymotrypsin like elastase 2A)
- SMURF1 (SMAD specific E3 ubiquitin protein ligase 1)
- RECK (reversion inducing cysteine rich protein with kazal motifs)
- NUP214 (nucleoporin 214)
- RUNX1 (RUNX family transcription factor 1)
- LIN7B (lin-7 cell polarity scaffold B)
- EIF4G2 (eukaryotic translation initiation factor 4 gamma 2)
- BAIAP3 (BAI1 associated protein 3)
- LAMC3 (laminin subunit gamma 3)
- LST1 (leukocyte specific transcript 1)
- ITGB1 (integrin subunit beta 1)
- SC5D (sterol-C5-desaturase)
- DDR1-DT (DDR1 divergent transcript)
- XYLB (xylulokinase)
- MRAS (muscle RAS oncogene homolog)
- ZMIZ2 (zinc finger MIZ-type containing 2)
- CREB5 (cAMP responsive element binding protein 5)
- PER1 (period circadian regulator 1)
- PRSS50 (serine protease 50)
- CSHL1 (chorionic somatomammotropin hormone like 1)
- MYBPC3 (myosin binding protein C3)
- HSPA6 (heat shock protein family A (Hsp70) member 6)
- RALGPS2 (Ral GEF with PH domain and SH3 binding motif 2)
- CLCN6 (Cl-/H+ antiporter 6)
- MYH15 (myosin heavy chain 15)
- EGR1 (early growth response 1)
- CDH10 (cadherin 10)
- CROCC (ciliary rootlet coiled-coil, rootletin)
- BMP2 (bone morphogenetic protein 2)
- NRG1 (neuregulin 1)
- OASL (2'-5'-oligoadenylate synthetase like)
- ATF7IP (activating transcription factor 7 interacting protein)
- HRK (harakiri, BCL2 interacting protein)
- TSR3 (TSR3 ribosome maturation factor)
- VNN2 (vanin 2)
- TJAP1 (tight junction associated protein 1)
- ATP6V0A2 (ATPase H+ transporting V0 subunit a2)
- LDLR (low density lipoprotein receptor)
- CHRM5 (cholinergic receptor muscarinic 5)
- MAGEC3 (MAGE family member C3)
- PAX4 (paired box 4)
- MXRA8 (matrix remodeling associated 8)
- ZCCHC4 (zinc finger CCHC-type containing 4)
- PDE4C (phosphodiesterase 4C)
- PKNOX2 (PBX/knotted 1 homeobox 2)
- AGPAT2 (1-acylglycerol-3-phosphate O-acyltransferase 2)
- LGALS9 (galectin 9)
- ST6GAL1 (ST6 beta-galactoside alpha-2,6-sialyltransferase 1)
- EDNRA (endothelin receptor type A)
- ZER1 (zyg-11 related cell cycle regulator)
- ADGRL1 (adhesion G protein-coupled receptor L1)
- ZNF76 (zinc finger protein 76)
- TNFSF10 (TNF superfamily member 10)
- CDC25C (cell division cycle 25C)
- EFS (embryonal Fyn-associated substrate)
- MAU2 (MAU2 sister chromatid cohesion factor)
- SH2D3A (SH2 domain containing 3A)
- ARHGAP35 (Rho GTPase activating protein 35)
- SPTLC2 (serine palmitoyltransferase long chain base subunit 2)
- RHO (rhodopsin)
- ARHGAP26 (Rho GTPase activating protein 26)

Decreased expression (98):
- ACTG2 (actin gamma 2, smooth muscle)
- ACVR2B (activin A receptor type 2B)
- ADGRF1 (adhesion G protein-coupled receptor F1)
- ALS2CL (ALS2 C-terminal like)
- ANOS1 (anosmin 1)
- BAK1 (BCL2 antagonist/killer 1)
- BDNF (brain derived neurotrophic factor)
- BIRC3 (baculoviral IAP repeat containing 3)
- C1orf159 (chromosome 1 open reading frame 159)
- C8ORF60
- CBX7 (chromobox 7)
- CCS (copper chaperone for superoxide dismutase)
- CDKN1A (cyclin dependent kinase inhibitor 1A)
- CHMP7 (charged multivesicular body protein 7)
- CPA4 (carboxypeptidase A4)
- CRIP1 (cysteine rich protein 1)
- CST6 (cystatin E/M)
- CTSK (cathepsin K)
- CYBC1 (cytochrome b-245 chaperone 1)
- DCAF17 (DDB1 and CUL4 associated factor 17)
- DCLRE1A (DNA cross-link repair 1A)
- DHRS11 (dehydrogenase/reductase 11)
- EMD (emerin)
- ERN2 (endoplasmic reticulum to nucleus signaling 2)
- FEM1C (fem-1 homolog C)
- FHOD1 (formin homology 2 domain containing 1)
- FOXC1 (forkhead box C1)
- FRAT1 (FRAT regulator of Wnt signaling pathway 1)
- FZD3 (frizzled class receptor 3)
- GIT1 (GIT ArfGAP 1)
- GLT8D2 (glycosyltransferase 8 domain containing 2)
- GPALPP1 (GPALPP motifs containing 1)
- H2AC14 (H2A clustered histone 14)
- HEATR3 (HEAT repeat containing 3)
- HIRA (histone cell cycle regulator)
- HOXC10 (homeobox C10)
- IKZF5 (IKAROS family zinc finger 5)
- INF2 (inverted formin 2)
- ISL1 (ISL LIM homeobox 1)
- KATNIP (katanin interacting protein)
- KCNN4 (potassium calcium-activated channel subfamily N member 4)
- KLC2 (kinesin light chain 2)
- KLF7 (KLF transcription factor 7)
- KYAT1 (kynurenine aminotransferase 1)
- LY6G5C (lymphocyte antigen 6 family member G5C)
- MAP1S (microtubule associated protein 1S)
- MEIS1 (Meis homeobox 1)
- MICAL3 (microtubule associated monooxygenase, calponin and LIM domain containing 3)
- MXD3 (MAX dimerization protein 3)
- MYO1D (myosin ID)
- NDUFAF7 (NADH:ubiquinone oxidoreductase complex assembly factor 7)
- NINJ1 (ninjurin 1)
- OPA3 (outer mitochondrial membrane lipid metabolism regulator OPA3)
- PARD6A (par-6 family cell polarity regulator alpha)
- PARM1 (prostate androgen-regulated mucin-like protein 1)
- PHC1 (polyhomeotic homolog 1)
- PLA2G15 (phospholipase A2 group XV)
- PPP1R9A (protein phosphatase 1 regulatory subunit 9A)
- PPT2 (palmitoyl-protein thioesterase 2)
- PRMT7 (protein arginine methyltransferase 7)
- RAB33B (RAB33B, member RAS oncogene family)
- RBL1 (RB transcriptional corepressor like 1)
- RIN1 (Ras and Rab interactor 1)
- RPGR (retinitis pigmentosa GTPase regulator)
- SIPA1 (signal-induced proliferation-associated 1)
- SLITRK5 (SLIT and NTRK like family member 5)
- SMU1 (SMU1 DNA replication regulator and spliceosomal factor)
- SNIP1 (Smad nuclear interacting protein 1)
- SNPH (syntaphilin)
- SNTA1 (syntrophin alpha 1)
- SPATA7 (spermatogenesis associated 7)
- SPEG (striated muscle enriched protein kinase)
- SRGAP2 (SLIT-ROBO Rho GTPase activating protein 2)
- STIM1 (stromal interaction molecule 1)
- SUGCT (succinyl-CoA:glutarate-CoA transferase)
- SYNPO (synaptopodin)
- TAF15 (TATA-box binding protein associated factor 15)
- TCTA (T cell leukemia translocation altered)
- TH (tyrosine hydroxylase)
- TMEM132A (transmembrane protein 132A)
- TMEM268 (transmembrane protein 268)
- TOPORS (TOP1 binding arginine/serine rich protein, E3 ubiquitin ligase)
- TOR1B (torsin family 1 member B)
- TRAPPC6A (trafficking protein particle complex subunit 6A)
- UBXN6 (UBX domain protein 6)
- UGT8 (UDP glycosyltransferase 8)
- URGCP (upregulator of cell proliferation)
- USP5 (ubiquitin specific peptidase 5)
- WSCD1 (WSC domain sialate O sulfotransferase 1)
- ZBTB10 (zinc finger and BTB domain containing 10)
- ZBTB3 (zinc finger and BTB domain containing 3)
- ZDHHC11 (zDHHC palmitoyltransferase 11)
- ZDHHC14 (zDHHC palmitoyltransferase 14)
- ZNF14 (zinc finger protein 14)
- ZNF189 (zinc finger protein 189)
- ZNF350 (zinc finger protein 350)
- ZNF552 (zinc finger protein 552)
- ZNF692 (zinc finger protein 692)
